Gene set: GSE103068 0 V 1 VOLASERTIB HUMAN
Species: Homo sapiens
Database: Enrichr library RummaGEO DrugPerturbations 2025
Study: GSE103068
Set type: genes differentially expressed after treatment with a drug or compound
Resource: https://rummageo.com/

Up-regulated or higher (1336):
ASCC2, UQCRB, IL4R, HMOX2, SYMPK, AKIRIN1, PPP2CA, GOLPH3, SETD3, TRAF7, SMYD3, NRBP1, NAA15, HSPA9, GMDS, GPBP1, OTULINL, TARS1, MRPL44, TMX2, WDR1, ISY1-RAB43, SET, AHSA1, FOXN3,
UBAP1, UBE2O, CPSF3, RPL35, SAFB2, RFTN1, ECH1, SNAP23, ASF1A, FBXO10, PGAM4, MYDGF, LAMP1, PSMB1, DDX10, DCUN1D5, MMAB, KDM5C, TAC4, COX4I1, ZMYM4, LARP4B, PFN1, RAB37, ALKBH1,
PSMB7, CLINT1, HDLBP, FCER1A, PTPN7, CANT1, MYO1F, NMT1, GOLGA8B, HERC4, SCLT1, NADK, SMARCAL1, RPL13A, RPS29, NR1H3, TNIP2, TUSC2, SIPA1L2, DGLUCY, GALE, RPN2, CDC26, QSOX1, HMGCR,
PTPN1, TOP1, VDAC1, SARAF, BUB1, NARS2, ST3GAL4, TIMM10, RPL3, PARL, ELAVL1, RPS2, KDM2A, WDR43, PES1, PPM1G, DAZAP1, PRC1, CNOT12, PFDN2, CAPRIN1, MORF4L2, TP53BP2, FAF2, RAD23B,
TRAPPC11, MRPL38, RBM12, TNPO3, KIAA2013, BMS1, SYNCRIP, HDHD5, CEP128, FOSB, SON, BRD1, MTHFD1L, VRK1, NIP7, RYBP, ARPC2, LAPTM5, HMGCL, SDAD1, MNDA, SNX1, RNASE3, NSFL1C, ATP6V0B,
USP36, FABP5, EIF2B1, YTHDF2, PSMC4, ADI1, TMBIM1, RPS9, WDR70, AATF, GMPPA, TBC1D5, IMMP2L, HSPA5, YY1AP1, SEMA4D, HMGB1, PSMD2, ATP5MF-PTCD1, NOP58, SMURF1, TBC1D1, MNAT1, AMZ2, RPAP1,
KIAA0930, ACTN1, MIS18BP1, MTMR14, PRKAR2B, NCF4, YES1, SCMH1, PCCA, PREX1, POLR1F, CHST11, COTL1, LAP3, ZC3H12A, TAF10, QARS1, UBE3C, CMTM6, MAGI1, TEAD3, ATP5MG, CHD8, GNPDA1, LONP1,
MTA2, HNRNPAB, ADIPOR1, SFPQ, MYCBP2, HDGF, NOMO3, SNRPB, ATAD1, LAMTOR2, DIP2B, PABPC1, KLHDC3, MRPL51, BCL2L13, WNK1, MPRIP, SRP68, TBC1D22A, CWC22, CCNA1, STX16, FAF1, SND1, MEX3C,
ZDHHC16, EIF3D, LMAN1, PEX6, NDUFB10, DNTTIP1, RPS15A, SMARCE1, AIFM1, CDK11B, RPL21, ARF1, ESF1, POLDIP3, NUTF2, GTF2E2, ZC3H7B, PUS7, ERP44, TAF12, SNX2, PLOD1, NOB1, TMEM50A, CCT7,
XPO7, ARHGAP30, CWC15, RPS10, PNRC2, UBE2D3, PTP4A2, SLC25A21, SKA3, PLD6, PTPRE, XRCC6, RPS8, POLR2C, MRPL24, GTF2H5, NFE2, DYNLL1, HP1BP3, RBMX, BAZ1B, PLEKHM2, CTDP1, CALR, HIBCH,
STK38, HNRNPM, EIF3A, CSNK2A2, TAGLN2, SMAD3, USP5, NDUFA8, LMAN2, ADD1, CPNE2, SLC38A12, PRG2, UBE2S, HVCN1, TRIM22, STAT3, GRPEL1, PPP2R5C, CD38, RPS6, PRKD2, ATG3, NOMO2, MORC2,
LAS1L, PIBF1, ATP1A4, ANXA4, ODF2, UBE2Q1, HIRA, PDIA4, CDC20, HSD17B4, TXNIP, NUDT1, AUP1, ZMYND8, GCH1, STT3B, PRMT5, IGFBP6, ZEB2, NRROS, ARPC5L, DNAJC19, KCTD5, RRBP1, RPS20,
EIF4A1, NHERF1, CTNNA1, REPS1, SLAIN2, MCPH1, PLEK, YME1L1, INTS13, CCNDBP1, PPP4R3B, MRPL37, HMGB3, BCL2L12, PCM1, HMGCS1, DNHD1, CCNK, DENND5A, ITIH4, USP24, RPL41, CAPN1, RSF1, USO1,
NSMCE1, CLIC1, RPS18, SCYL1, IFI16, UTP6, RASSF3, HSPE1, RRP1B, ATP5PF, CUL4A, RPS11, TBC1D14, TXNDC11, EWSR1, SAFB, IWS1, TTC1, ABRAXAS2, NPTN, ATP2A3, GNA15, DDB2, PSMC2, RPL14,
CARM1, EXOC4, HDAC2, VAMP8, TLK2, SAP130, ACSL3, SMOX, NUP93, EIF4H, CLPTM1, ATP5F1A, MAPKAPK3, CLNS1A, NBAS, STK10, MSN, TRAPPC9, P2RY8, PLIN3, TIPRL, CCT5, SPART, EIF2S2, MRE11,
GLUL, APEH, INPP5D, GOSR1, HS6ST1, UBA52, FNDC3B, FAM234A, DHX30, SLTM, PRPSAP2, CBLL1, PCDHB11, EXTL3, DPH5, BCAS3, BCAP31, TRAPPC3, WDR33, AP1B1, RBBP6, LTAP1, EZR, STAC3, AFAP1,
CLPTM1L, TACC3, RPS17, NDE1, NDUFB3, GNL2, DNAJC5, ARPC1A, PSMB6, HNRNPA2B1, PPP1CA, BANF1, AP2M1, ZFAND1, GTF2E1, LTBR, PLAU, RTN4, OGDH, VSIR, NUP210, MCCC2, NFE2L2, MYBL2, TESC,
KXD1, CDC42SE2, BDH1, MAP4, MRPL10, RBM47, DIDO1, PDE6D, CTBP2, PPP1R7, COX7B, RPS25, BTG2, CIAO2B, ARHGEF3, PRKCSH, SSB, EIF5AL1, PTK2, FTSJ3, HNRNPL, EIF4G1, POTEF, CTSV, TIMMDC1,
FAM32A, NT5DC2, CCND3, HYPK, LTK, PDE7A, PTDSS1, XPO6, MRPL13, SEC61A1, ACTG1, TPD52L2, TNN, TLN1, RANBP1, METTL9, ZC3HC1, MRPL1, TIMM23, EGR1, ATP6V0A1, RCOR1, SERF2, RNF181, NOL7,
GTF2A2, GNB1, KTN1, CSDE1, DIAPH3, KDM1A, TNFRSF1B, SNF8, NGDN, NFE2L1, ECE1, CDPF1, COX7A2, CCT3, PSMD8, UBL5, FNBP1, PSMB8, RPL37A, IQGAP1, CCSAP, ACLY, ARHGEF2, RPL37, ZNF644,
ABI1, FAM78A, NGLY1, AMFR, BAZ2A, POC1A, MAPKAP1, TADA3, SIL1, RFX8, UBE4B, PTPN12, PSPC1, TCOF1, ZNF777, KIF2C, SH3D19, CXCR4, ADNP2, WAS, PFDN6, LMNB1, FDXR, BZW2, ACIN1,
NPM1, WDR45B, RPF1, CTSG, SF3A1, PPIA, LPCAT1, AP3D1, PRELID1, NAV3, PI4KA, NCOA6, FAM120A, FTH1, RPL23, NEK6, C11orf98, REXO4, CMSS1, MVP, RAD21, SAP18, R3HDM1, LEO1, RTCA,
VRK3, DECR1, ILK, DKC1, URI1, SEC24C, SMARCC1, EXOC2, LYAR, PI4KB, SIGLEC12, EDEM2, EBNA1BP2, ARPC4-TTLL3, MLEC, PIP5K1A, TOMM6, DIPK1C, ARHGAP17, ZNF480, CD44, CHD4, VTA1, HNRNPD, ARCN1,
KAT2A, NEK2, SLC39A14, RCSD1, SULT1B1, HNRNPH3, FIP1L1, PDIA5, HCLS1, SRPRA, MAPRE1, PRPF6, STRN3, SCARB1, PSMD14, PSMC5, DNAJB6, PSPH, YWHAZ, HDAC3, PLPPR3, FARSA, ATP5PO, DNAJC7, GUCD1,
TNFRSF10B, SYNGR2, COX6B1, EPS15L1, ASS1, FAM50A, TOX4, SDSL, CYFIP2, RPL36A, EGR2, CXCL8, PWP2, ATF4, RAD23A, SNRPN, YBX1, CAMKK2, PHB2, HNRNPC, KMT5A, RASGRP2, PSMC1, NFAM1, MYL12A,
HSPB1, PTPRA, BNIP1, GATB, BCR, ITPR1, SRF, SNRPB2, HMMR, MARS1, EIF2AK1, GASK1B, PSMD3, ATP5PB, RNPEP, LYZ, METTL13, PSME2, UBXN1, CRAMP1, ADCY9, RBM10, ELOC, CTSZ, ABTB2,
CALM3, F13A1, ADGRA2, ATP2A2, NDRG1, BAK1, WARS1, RPL30, RBM15B, FLNA, OGA, PSTPIP2, MTDH, UBC, HSP90B1, SLC22A4, PLIN2, BIRC5, CREBBP, CWC27, YWHAG, MACO1, COASY, GALNS, PGAM5,
COX17, KCMF1, RPL35A, INSIG1, CES1, TMED2, SEC31A, DOCK10, STOML2, YARS1, IQGAP2, NUS1, PRRC2A, TCP1, TBC1D16, NUP98, CARD16, KRCC1, SMARCD2, SLMAP, ZNF146, AKR1B1, NASP, TOMM7, RPL22L1,
AFG3L2, PRNP, SKP1, DDIAS, ANKRD11, AGTPBP1, PDIA3, GLE1, TMEM260, AFF3, RNF40, MAF1, KDM1B, SFTPA2, ERI2, OAZ1, HDAC1, UVRAG, HSPA4, WDR59, CPT1A, CDC123, SGO2, HSPD1, RPL17-C18orf32,
CDV3, RNF111, UBAP2L, RPS27L, IRF8, DMAP1, DNAJA1, DIAPH1, DHCR24, RBM8A, ZC3H15, EIF3H, AKIRIN2, RCC1, SERPINB8, SH2B3, SNW1, AEN, GLB1, GLYAT, NDUFAF1, DDX1, NCF1, IGBP1, PPP2R5D,
FLII, FCF1, BAX, FMNL1, LGALS9, PIK3AP1, NXF3, EEF2, MFN2, SF1, HAX1, ATP5MF, BASP1, FDPS, NAXE, TM9SF4, ZHX1, DROSHA, FAM53C, RAPGEF1, LBR, LAMP5, SH3KBP1, XPC, SVIL,
AXIN1, NDUFA1, TBC1D22B, TXNDC5, EHMT2, AK6, DOCK2, DZIP3, UPF2, TNF, COA8, GRSF1, DLGAP5, CCNB1, SMARCA5, SNRPD2, CDK8, DNAJC8, POLR3E, DLGAP3, PRMT3, CCDC117, PRKCA, WTAP, IMPDH2,
BABAM1, CUL1, TMED9, CEP95, RPS6KA1, RPL15, APOBEC3H, OLA1, SRBD1, METAP2, TTC27, PIK3R5, SNRPA1, CUTC, HUWE1, NRDC, SMG6, STAT6, SENP3, PRMT1, RPL26, PCBD1, COG4, KCNAB2, ZNF76,
SNRNP200, TOP1MT, EIF1, DENND1C, SRGAP2, SEL1L3, GNPAT, MED30, PPP6C, HMGXB3, ANXA6, ALDH4A1, TRIP12, CHCHD3, EIF2B3, ZMAT2, CHMP2A, COPG1, TANGO6, EIF4G3, SRSF7, FLNB, POLG2, UBA1, ST13,
MAN2B1, PPIB, INTS10, RBM6, EIF2A, HCK, NUDT5, TMED10, GTF3C1, ANXA2, TAF5L, THOC1, GNAQ, SREBF2, VPS16, B4GALT3, GPR160, CHSY1, FBH1, WDFY4, GATAD2A, ATF6B, DUS2, NFU1, DCTN1,
SESN1, COPB2, PSMB3, SPECC1, TPX2, HLA-A, TFDP1, PSMD9, DHCR7, RPS3, ERLIN1, PCYT2, SNX29, SEC13, GCN1, TMEM131, NUCB2, APH1A, CCT2, USP20, YTHDC1, HYOU1, BTK, WDR77, NDUFAF4,
GSPT1, MGST2, OS9, RPS14, SWI5, POLR1D, FAM162A, SNX6, PLK1, VPS26A, HSPH1, SUPT5H, RPL19, SPTAN1, CHCHD4, SMARCA4, SYK, MDH2, OXCT1, VCP, CD4, GTPBP4, RPS24, SART1, RPL10A,
DDX39A, ZWILCH, DDX42, ILF2, SPIDR, TOMM34, IFNGR2, AKNA, TDG, IMPDH1, LDLR, HSPA8, MBTPS1, SNRPC, PDE4DIP, H3-3B, ESYT2, CARS1, SEPTIN9, SDHB, MRPS18B, ARHGDIB, TEX2, MVK, SHQ1,
CDC25A, GABARAPL2, PEX19, KCNN4, BLTP2, VCL, TMA7, CD82, EPB41L2, SNRPF, MDM2, FUCA1, PYGL, FGGY, CCNB2, PPP1R18, POLR1A, RPL5, TP53INP1, MTOR, LDHA, LRG1, RPS10-NUDT3, VPS39, PAPOLA,
EIF3K, LLPH, SF3B1, MKNK1, TRPM2, ZNF189, NONO, UQCRH, NOTCH2, PSMA4, ARIH1, MKNK2, RAN, BIN2, C19orf53, GNAI2, PCF11, TXNDC12, GNA12, ABCB10, CCDC59, PPRC1, RPL8, CHMP4B, P4HB,
ITPK1, SNRNP25, ABR, DCAF6, ACTN4, PRPF8, PPHLN1, UTP14A, APLP2, SSR2, SURF6, DPYD, RHNO1, S100A9, STT3A, ZZZ3, NUP37, SFSWAP, PRRC2C, GPBP1L1, POLR3GL, VASP, NEDD8, PINK1, CBX3,
SDCBP, DDX41, HIF1A, CAP1, ACADVL, ANP32A, GRB10, METTL5, SEC16A, FKBP4, EIF4G2, NCS1, DPP3, THAP4, KARS1, SNX20, CST3, MRPL18, UBE2V1, UBB, RNF130, C12orf75, DDX56, MAML1, PSMD4,
SMIM3, APBB1IP, FAM117A, IL1B, BAZ1A, MAD2L2, DENND1A, SLC1A5, STK40, CHAMP1, MRAS, LRRC59, KNSTRN, ARMH3, UTP4, MMP14, PFDN5, PARP1, CEP20, WDR46, NOL10, DYNC1LI1, EEF1G, STIP1, SEC23IP,
CRK, NAT10, NPM3, DDOST, ASAP1, SERP1, IDI1, TALDO1, HEXB, LRP5, TMEM131L, TRIM8, IGFBP7, VPS13B, SMARCB1, CASP4, CERS6, RPL31, POLR2A, DDB1, BORA, TKT, CLSTN1, WASF2, CORO2A,
ACY1, COX10, INPP4A, LSM14A, RBM14-RBM4, SHKBP1, MTO1, AGPAT1, PHACTR3, WBP11, RPS27, SURF4, CD63, FTL, NOMO1, TAX1BP1, LMO2, BUD31, LASP1, DDX23, AK2, KIF20B, CKS2, PKP4, ARHGAP15,
CERS2, PLIN4, CSNK1A1, ARRB2, SCD, PSMD7, ZFAND3, ATP5MC3, SLIRP, EIF3B, FIG4, VDAC3, NAA10, UBP1, MICAL1, APOBEC3C, CD300LF, MDC1, CCT4, NIPSNAP1, EIF3I, ZDHHC11, GOLGA4, GPR75-ASB3, PYM1,
DCAF13, PINX1, BPTF, RAB1A, DOCK6, RPL12, ADA, IARS2, CSNK2B, MAP4K4, HSP90AA1, MANF, FCGR2A, PTTG1IP, DAXX, TBC1D9B, MYH9, CEP55, EHMT1, SHISA5, PALM2AKAP2, PXMP2, ZBTB2, RPSA, RSRC1,
RABGAP1L, DNM2, GLYR1, UBE2L3, DEF6, PABPC4, ETF1, CWF19L2, CSTA, GAPT, RNF10, FLOT1, RSL24D1, EIF3C, TUFM, PA2G4, ACACA, SARS1, SCAF8, PSMA2, TRAPPC10, RBIS, PPIP5K1, HOMER1, LARS1,
RTF2, PPP4R2, STRBP, KIF18A, PKM, ELMO1, SERBP1, PTPN2, RANGAP1, SNRPG, E2F4, USP32, HMGB2, SSRP1, KDM3B, SLC23A1, SZRD1, LAMC1, SEC62, SLC43A3, TMSB10, MICU1, PLCG2, MCM3AP, DYNLRB1,
RPL7A, UQCRFS1, PPP1CC, RASA3, MAGOHB, NSF, EP300, FADS2, PKN1, SLC36A1, THOC2, YWHAE, TRPC4AP, PTTG1, ALDH18A1, BAG3, HSP90AB1, DHX16, HBEGF, BRIX1, USP22, RPL11, HNRNPA1, PTMA, RPL36AL,
PTPN11, NDUFS5, NUFIP1, EGFL7, VIM, EIF3G, GPT2, DHX38, CUL3, ELL, PDHA1, FXR1, TBL2, RBKS, NOP14, AHCTF1, RHOC, ARHGAP35, AACS, CCDC159, KDM4C, DNAJC11, WDR26, MAPKAPK2, GANAB,
TTC7A, VAV1, ATP5F1B, RPL27, SERINC3, SF3B2, EEF1AKMT1, MVD, NUMB, COXFA4, RAB7A, ILF3, LTA4H, STYXL1, PSME4, JAGN1, RPL32, AURKA, PRR13, NDUFB9, TGFBI, CCZ1B, ELOA, UBE3A, RNF149,
IGF2R, SIK3, UBN1, INTS9, TRIP13, BCL2, USP4, NCAPH, NSUN2, GRN, KLHL18, FBL, COG5, CCNA2, MRPL3, RPS12, SPAG5, USP7, CHD3, BST2, ABCC1, ERGIC1, HOOK2, SSU72, CAMK2G,
MAP3K20, GSE1, PHGDH, ERP29, APP, EMILIN2, TPM3, NOC2L, CBX1, MLLT1, PLPBP

Down-regulated or lower (1182):
CDK10, KIAA1586, SKI, GMEB1, UBAP1L, MAPK7, PABIR1, NAGLU, GIMAP5, SLC33A2, TMEM129, RCOR3, MCM8, TEX15, KAT7, SLC26A1, SMAD9, SMARCAD1, PIGV, FUT4, KPNA2, SLC60A2, CDK4, FOXJ3, ZBTB24,
LRRTM2, PER1, AHDC1, SEMA4C, ITGAX, TMEM184A, NICN1, ZC2HC1C, TTC14, CYBC1, INAFM2, CREBL2, ZKSCAN8, ASB14, SOX4, PROCA1, MAP3K1, PHAF1, PITPNM3, ADO, ZSCAN9, NXT1, MAST3, ZNF460, PDP2,
FCER2, NAPSA, TELO2, TMEM151B, SFXN2, RAD51D, MT1X, EME2, VMA22, TFR2, CYREN, PIGW, RIPOR2, CCND2, ZNF16, TRIM56, PROB1, NBPF10, GP1BA, MED4, CCNF, CCN5, MED28, SRSF11, HMGXB4,
RBBP5, PRPF38B, TOP2A, TRMT1L, C8orf58, POLA2, SERTAD3, ZNF443, SLC3A1, CASP2, ONECUT2, FZR1, SETD6, PRSS53, TSPAN32, DUSP11, RBBP4, AP3M2, ZNF445, CACNA1A, GOLGA8M, RBM12B, KMT2E, HLA-DRA, ZNF816,
PNN, NOCT, GNL3L, SHISA7, FAM111A, ZNF8, MARCHF1, TICRR, NLRX1, ZNF823, TUBGCP4, ZNF780B, H1-0, BCL11A, ZNF646, SCAMP2, FUT1, FKBPL, PIGM, SLC5A6, ZNF426, FNDC10, PRDM12, ATP6V1A, TMEM229B,
TRIM16, SLC12A2, RBM25, SLF2, LRIG2, TRIM13, DNAJC27, ARHGEF39, ZNF324B, SCRN2, ZNF692, KDELR2, UNKL, KCNRG, OSBPL7, MORC1, ZNF573, LY6G5B, INSR, PTGIR, SLC22A5, ZNF527, FAM180B, PAN3, CIITA,
LHFPL5, ARHGAP33, FAN1, ZBTB3, INCA1, HSPA1A, PKIB, RTL10, STXBP4, GTPBP3, TEC, CYP20A1, MACIR, PRR3, RBM5, NCSTN, CACNB3, FRY, PAQR7, EID2, KMT2D, SNRNP48, PRICKLE4, CBX6, TSEN15,
SHOC2, EYA3, CHI3L1, SLC25A37, LZTS2, BAG2, ASB16, FBXO46, DRC2, CISH, SLFN11, NUDT16, BMF, ASTE1, ZNF737, BCL2L15, HELLS, HPDL, CDKL1, TFAP4, STARD9, ZBTB39, ZSCAN22, RNF144A, ENTPD5,
TMEM121B, FAM76B, SLC37A4, HOXC11, PHGDH, EXOSC2, C1QTNF6, TBC1D24, CD8B2, HIVEP3, RFC4, TSPOAP1, SPATA25, SLC35B4, KLHL11, TYW2, CADPS, FAM219B, MEAF6, UBE2C, CSF1R, CFAP210, TSPYL1, LONP1, ATP6V1C2,
RBL1, FKBP11, ANKRD9, SNU13, CYB5R5, DCAF4L1, RLIG1, CSKMT, ZNF334, SYVN1, MAT2A, RETREG2, GTPBP2, SPC25, FAM161A, DDHD2, AHNAK, TMEM191C, PEX11B, SASS6, CLN8, SACK1D, FSBP, TSSK4, SETD5,
EMB, SACK1H, KDM8, ZFP14, PHYKPL, SYNGAP1, POLM, LGALS3BP, SSH2, IRF2BP2, WDR76, VEGFA, MAP3K6, NHLRC2, SLFNL1, QNG1, ASAP2, HOXA9, C12orf76, ANKRD36, SLC29A1, MOSMO, PTPRU, NAPEPLD, GK5,
SPRYD4, MED21, CYB561D1, AGAP6, CYB5A, KCNK6, CHD1, UBQLN2, AMER1, PKNOX1, FOXO3, DCUN1D4, STARD5, CTC1, METTL1, DSN1, CHTOP, ZC3H12B, NKTR, ADCY10, OPA3, G3BP1, POU2F2, ABCA1, PXMP4,
ZNF518A, DLX1, ZFP36L2, TMEM140, DSCAM, TTC5, EXOG, ZNF549, FIZ1, TBC1D17, NUDT18, GPN2, LGALS8, MCM4, CEBPA, MCM9, PCP2, TEX52, VN1R1, TMUB2, FIGNL1, PYGO2, RDH13, FHIP2A, SMC3,
CBX2, CDK2, ZNF417, TIMM23B, ZNF397, GEMIN6, RSKR, FRAT1, RAD52, ZNF141, LSM12, PARD6B, GOLGA8N, MS4A2, SHOX2, DDIT3, RABIF, STAG3, LRIF1, FDXACB1, ZNF526, PAGR1, IQCC, ZBTB26, PNMA5,
ZNF354B, MAP2K6, AP5S1, SLC25A35, SRPK3, EFNA3, IVNS1ABP, FBXL8, MYC, PROSER3, PIGH, ANKMY1, NPIPB13, DNAJC9, SACS, GBA2, ZNF296, OSCAR, SAMD10, CTDSP1, CLSPN, MYO19, UXT, NRDE2, FAM43A,
SREK1, POGLUT3, NCKIPSD, ZNF416, SLC20A1, ZNF611, NIPAL1, VPS9D1, AMOTL1, USP2, MUC1, ZNF398, POLI, ICMT, SLC15A2, NAA40, KLHL9, PURB, FANCG, ALDH1L2, SPRYD3, RMND5B, SLC16A4, ASIC1, IRX5,
CHPF2, PDCD7, UHRF1, SLC61A1, MT1M, MTFR2, VCPKMT, ZNF577, FOSL2, BTG3, CENPF, TMEM143, ZNF362, JRKL, COA7, ZNF431, DDTL, E2F8, OR10AC1, GOLGA8K, RNF139, STRIP2, IGF1R, COLEC11, AGO3,
ZNF773, EEF2K, RNASEH2C, CENPI, L3HYPDH, TRAPPC14, BTAF1, CIDEB, DCAF16, STK4, PTAR1, ATF7IP, ZNF550, FAM9C, VLDLR, ZNF785, CNNM3, ECHDC2, FAM156B, TMEM177, ADGRL1, RBM43, SALL4, MTR, EZH2,
TLCD3A, HOXA10, C4orf46, KBTBD6, NFYA, ACER3, ZFC3H1, TBC1D20, WNT10B, ZNF251, TUBB, ANKRD49, TIFA, SLC48A1, ZBTB14, GIMAP6, TMEM255B, TCF19, MS4A7, ZNF891, TK1, STAT1, CCL28, UBIAD1, AGFG2,
CDKN1B, MBLAC2, IRGQ, CDKN2C, EPC1, CCDC14, CENPN, C21orf58, PPCS, INTS5, ZNF621, LPCAT4, TMEM185B, DOC2A, TFEC, TMEM201, IFRD1, ATXN7L3B, ENTPD1, ZC3HAV1L, ZNF383, PPARGC1B, PDE4A, PHC3, PIF1,
STARD8, DSCC1, HAUS2, KCNQ3, C6orf120, BRWD3, TGFB3, CHRAC1, WDR55, LNPK, ARGLU1, CRTAP, LIX1L, FAM186B, SLC30A7, DDX17, GIPR, USP37, DYRK1A, MZF1, MON1B, GPR135, DISP2, ZNF225, HSPA1B,
AMH, RFC5, ZNF280B, SPIN4, TTC31, ZFP3, SF3B3, TSPYL4, ARL4A, SLC30A1, COL24A1, ARMH1, RRM2, SFXN5, ZNF283, PIK3IP1, PRRC1, FLOT2, PATL1, ZNF12, DXO, GVQW3, PCDHGA6, NAA80, UBE2I,
BLOC1S3, CLCN2, FNIP1, KIF23, TAPBP, H1-2, CAMK1D, AKT2, PPP1R3E, DYNC2I2, TUBA1B, WIZ, SPHK1, DOP1A, GPRC5B, JRK, WDR73, BRIP1, NEIL1, FAM199X, FAM111B, ARFRP1, NR1D1, FAAP100, RANBP6,
PLEKHG2, PTCD2, SLC35E3, RIMS3, PIK3R2, POLR3K, CRY2, CCDC134, DNM1, CT45A5, PCIF1, HTRA3, SCAI, NPHP3, SDR42E2, EIF2AK2, SWSAP1, SLC7A1, USF1, TTLL3, LENG9, CDC7, CHAF1B, SECTM1, TOP3A,
E2F5, CBX8, ALDH1B1, ZNF121, CCNE2, EPOR, HIF1AN, NPIPB15, NEU3, U2AF1L4, ORAI1, MRTFB, BLOC1S5, FAM222A, MICA, KLHDC2, HSPA6, ASH1L, ZNF345, MS4A4E, TENT4A, PMEPA1, FKBP14, ANKRD28, PCSK6,
LCORL, PRRG4, RNPC3, PLPP5, ADAT2, ING1, SPC24, RNF169, FBXL6, RPS6KL1, EXOC8, PRR12, SLC38A2, LRP8, ZNF124, GID8, GFI1, ZNF671, HOXB4, ZIM3, NUP155, POLE, CDK1, HNRNPDL, GOLGA8R,
FANCA, SPIRE2, ZNF641, ZNF616, MILR1, FRMD8, THBD, KDSR, ZNF70, DPYSL2, CEP89, L3MBTL3, ZNF557, TMEM79, TRDMT1, CAVIN4, PHF8, ZBTB33, DENND4A, ZNF7, EEF1AKMT3, RAD9A, CBX5, GATAD1, WDR82,
MIS12, ZNF142, RNF227, PGBD4, GNAL, B4GALT1, EID2B, AP4B1, MAPK15, ALDOC, RNF168, ZNF562, VPS25, CENPM, SRMS, VPS72, RAB2B, ZNF500, COMMD3-BMI1, ACOT2, INHBA, RNMT, TOR3A, EIF1AD, RNF24,
B3GNT7, CCDC71, TREX1, C1orf74, CTNND1, CDCA3, POU2F1, IRF9, CCDC78, OVGP1, ZNF133, TMX4, CDK20, NR6A1, CREBZF, NRBP2, DDX11, NCR1, PDPR, GPR75, MIER3, NCR3LG1, CIRBP, DENND10, ZNF181,
PAQR4, ZNF738, DNAJB9, PITPNB, FAT2, CCNL2, OSER1, NOL9, SCART1, MICB, PRMT2IP, MT1F, ZNF548, RABL2A, RSRC2, TMEM127, ZBED5, ANKRD36B, TLCD1, H3-7, NPAT, TOPBP1, ZNF556, KANTR, GATD1,
ZNF17, PILRB, CLK4, C2orf68, P2RY2, ZNF623, KBTBD11, ZNF529, WDR91, WDR6, BARD1, PCBD2, ZNF629, GAN, ARL17B, PDXK, GNG7, TRNT1, DIABLO, FSTL3, CEP97, ZNF436, HYLS1, KHDC4, VAMP2,
RAB3D, TRIM65, PSAT1, CELF1, RBM23, ALG1, BRME1, PLEKHA5, ZNF442, CDC6, CMC4, TMEM106C, INO80D, SAPCD1, ETS2, GABPB2, BEX3, TAF1D, ZNF805, TMEM80, SHPK, LENG8, SLC27A1, ZNF284, PNKD,
ZNF217, DAND5, ZNF514, PCNX3, WDR36, GSTM4, ANKLE1, SDR39U1, SRSF10, RGS16, SPIB, WEE1, BCL2L11, RBM15, LRRC14, NUDT3, MPV17L, IGF2BP2, P2RX1, FANCL, ETAA1, TMEM181, SNRNP40, ZNF689, ATAD3C,
TESMIN, ZNF320, BRWD1, GGT5, ING3, UBN2, VAMP1, MRI1, GEMIN7, MUL1, PPP3R1, ZNF555, OSBP2, SCO1, EXO1, EIF4A2, JUND, PRPF39, TNFRSF13C, PHIP, NFKBID, ETV6, DCUN1D2, BLCAP, RAB8A,
VPS18, ZNF224, ZNF749, HLA-DPA1, TMEM138, TEX22, MYADM, DEDD2, CAMK2D, UBR7, TP53RK, SLC66A1, NRIP2, ICOSLG, KHK, DNAH17, SMYD4, SETD1B, PNPO, SNX12, XRCC2, RFC2, TBC1D8, MMS22L, DRC3,
APEX2, CDAN1, DNAJB1, TRIM27, BUB3, WIPF2, JMJD7-PLA2G4B, ATG16L2, LCMT2, RSRP1, ZNF440, SLC35E2B, CRKL, GIGYF1, AGXT, ARF3, MAVS, OTUD3, C1orf216, LTB4R2, CCNT1, MKI67, ENOSF1, MARCHF9, PPP1R3D,
COQ10A, RHBDD2, KLF9, SERPINF1, GMPPB, TNFRSF14, RUBCN, BRK1, ZNF830, VKORC1, RNF39, PPFIA4, ZNF792, EXOSC6, COQ4, COG8, FITM2, GOLGA8J, MXD1, PRDM11, GOLPH3L, PRR14L, TIRAP, ADD2, SFI1,
ZXDB, AGO1, FANCI, KCNC4, POMK, TRIM52, TMEM102, VENTX, CYP2R1, ZBTB5, ZNF44, MRNIP, C16orf86, LDLRAD4, FEM1C, FKBP1A, ADRB2, PLCXD1, TUG1, TTC9C, CNOT6L, RIBC2, COX11, KLC1, DCAF17,
ATM, L3MBTL1, CX3CR1, KRABD2, ZNF226, ZNF302, ARHGEF19, HJURP, ZDHHC11B, NBPF15, FNBP4, IL31RA, TRIM46, SLC9A3, SUSD6, XYLT2, ZNF696, EBLN2, IL11RA, DGKH, CDCA4, ZNF490, HNRNPU, POLD3, C12orf57,
CCNL1, ZNF747, E2F1, MFSD2A, HYCC2, CYP2D7, CMTM4, MMP24, HEATR3, CARD8, NR2C2AP, TRIR, WDR5B, ANAPC13, CC2D1B, CLEC2D, ANKRD46, PGBD2, CCDC97, ACVR2B, NDRG4, DPY19L3, ZNF791, ARTN, DGCR8,
GNPDA2, CRLF1, TBC1D10B, MT2A, KIF18B, ZSCAN12, MAN2A2, ARHGAP5, NIPSNAP3B, XPO5, ZNF594, TSEN34, CASP8AP2, UCP2, NPIPB2, PGPEP1, SYT15B, ZNF814, ZNF517, ZSWIM1, C11orf68, ZNF180, NAA16, PSMC3IP, ALG10B,
CRLF3, SLC16A13, BRD2, CCDC32, TNFSF14, ANKDD1A, ATP1A3, HMX3, GATAD2B, INTS2, ZNF512, MDM4, NRM, ZNF691, TXNDC9, ZNF485, FOXRED2, RUSC1, ZNF580, BBS10, SHH, OXLD1, RAD51AP1, ANKRD63, NR2C1,
STK39, ARL6IP1, SMC6, ZFPM1, DYNLT2, RAB5B, DGKE, WNK4, CENPC, KICS2, CABLES2, FBXO5, PRORP, ZNF619, ATAT1, TRIM35, AREL1, CLDND2, MED29, WHR1, ZNF33B, INTS6L, KANSL1, KCNC3, INCENP,
LTB4R, SAMHD1, RHOBTB2, MELTF, SLC22A23, ATP1B1, PPP1R9B, EIF2AK3, ZNF276, ZNF829, MT1G, USP1, IFT70B, CALHM1, KANSL1L, ZNF587, ZNF114, EPM2AIP1, RCCD1, CERKL, RPUSD2, DUSP28, TNS1, SLC1A4, KLF6,
NPIPB7, CCDC39, ZNF799, VHL, GLI4, TYMS, ZNF764, NGRN, UBE2A, DERL3, TIGD1, CIMIP5, CYBRD1, PSRC1, ZNF672, IL17RE, RAB33B, DNA2, PIP4P1, HPS6, E2F7, SENP1, ZBTB37, SLC15A4, CTDNEP1,
LSM11, LILRA2, S1PR2, MOCS3, SPON2, ZNF324, MARS2, CCDC12, CCNE1, POLR1G, GEMIN4, GINS1, LYPLA2, E2F2, ZNF587B, DNAAF1, GRPEL2, NFATC2IP, AP4M1, SLFN12L, RELL2, MAFG, SLC10A2, RAB23, NT5DC3,
NHLRC3, SRSF6, MLLT6, PCNA, ZNF165, KLHL42, ZNF248, HAUS3, MXD3, CDKN2AIP, ANKRD18A, BCDIN3D, FANCF, ST3GAL1, ZMYND11, SKIL, SLC25A17, UNK, UHMK1, MADD, PAPOLG, GEMIN8, PRSS51, SPRY2, THEM6,
LNPEP, NMUR1, MXRA8, UNG, ERVK3-1, PAFAH1B2, CCDC142
